Gene set: CPC006 H1299 6H-BRD-K57080016-80.0
Species: Homo sapiens
Database: Enrichr library LINCS L1000 Chem Pert
Set type: genes differentially expressed after treatment with a drug or compound
Resource: https://clue.io/

Up-regulated or higher (75):
AASS ACD ADA ADCY1 ADRA1A ADSS2 AKAP13 APEH ARID4B ASF1A BRD3OS BTF3P11 C19orf53 CBLL1 CCND1 CDC14B CDHR1 CLEC16A COPS8 COPZ2 CREB3L1 CROCC CRYGB CUL4B CXCR4
DCAF11 DTNA DUSP6 EMG1 ENPP1 EP300 EXT1 FZD9 GPC1 HAVCR1 HSPH1 HUNK IGF1R IGHM IL16 IL21R IL6ST INF2 ING1 INTS9 ITGA8 KCNH6 KRT31 LSM14A MARS1
MCOLN1 MEIS3P1 MPC2 NBR1 NCR1 NPHP4 PHKA1 PLPBP PPCDC PRPF4 PRR5 PTK2B PTPN13 SLC27A3 SNHG20 SYNRG TALDO1 TANC2 TM4SF1 TMEM230 UBR7 ZWILCH ZWINT ZXDB ZXDC

Down-regulated or lower (102):
AAGAB, ACSBG1, ADAM23, AKR1B1, ALX3, ANXA11, APOE, APOF, ARF1, ARHGAP25, ARMC9, ARMCX6, ASMTL, ATP2B1, BCAT1, BCL6, BCR, C2, CA4, CA7, CAB39, CARMIL1, CCL5, CCN2, CCR9,
CDC40, CDC42, CEP131, CEP135, CEP290, CFAP410, CHMP1B, CHMP6, CHRNG, CIB2, CNPY2, CPNE6, CYP3A7, DNAJC9, DUT, DYRK1A, EHMT1, EIF4E2, EIF4EBP2, EPHA3, ERVMER34-1, FAM13A, FAM149B1, FAM153A, GABBR2,
GATA3, GCNT3, GFRA2, GRIN2C, GTF3C2, GYPA, H3C11, HDAC6, HLA-DMA, HNRNPAB, HS3ST1, HSD17B11, HSP90AB1, HSPA13, IL4R, ITFG2, JPT2, KAT7, LINC01565, LPGAT1, MTCL1, MTFR1, MVB12B, NTRK2, PAX8,
PGRMC1, PLXNA1, POLR1HASP, PRR16, PRY, PTPRC, PTPRK, RAB31, RRAGA, SEC61A2, SESN1, SH3BP5, SIKE1, SNTB2, ST7, TAF1D, TRAPPC3, ZNF839, ZNF84, ZNF93, ZNHIT1, ZNRF4, ZP2, ZPBP, ZRSR2,
ZSCAN12, ZYX
